BRD-K17339982
Homo sapiens, Harmonizome dataset LINCS L1000 CMAP Chemical Perturbation Consensus Signatures

Set type: small molecule perturbation
Association: gene-small molecule associations by differential expression of gene following small molecule perturbation
Measurement: gene expression by L1000 assay

Increased expression (45):
RNF167, FLCN, TAP2, RAPGEF3, AIPL1, KLHL27, KANK2, PWP1, AMD1, OTUB2, PRIM1, RBM12B, SMAD9, EDNRA, ATAD5, KLK11, ESR2, H6PD, HSD11B1, TEAD1, MAGT1, FGR, ACP5, DR1, GEMIN4,
NOAZFP, KCND3, CASP7, AQP9, C7, DPM3, SFI1, BORCS6, NELFA, TCIM, TGM3, CCNT1, PGS1, ENDOU, MEIS1, ARG1, WAPL, SLURP1, QPRT, CT62

Decreased expression (94):
CYCS TNPO1 TGFBR2 CD2AP BMP15 UBA5 TXNDC9 AIM2 CA5B TECTA FADS3 ATF6B TP73 CCDC91 TLN2 CCPG1 DNAI2 SPHK2 SOX21 USP16 ADAM5 H2AZ2 ANXA13 TNFRSF21 CAAP1
FSHR RSPH14 TSNAXIP1 TRAK1 BAIAP3 TNFRSF10D STARD7 GNG13 MYBPH H1-1 MTX2 ADRA1B CALCRL PHKG1 ANXA2 FMO5 TEKT2 TLR6 SLC35D2 PLA2G2F GCDH PLA2G10 PNPLA4 DNAI1 DNAH6
GRPR RABIF PPP1R14D IDUA PRB1 DHX32 BRINP1 GPR137 PPP2R3A TRIM22 FOXB1 ANGPT4 MYO6 KCNQ3 CLXN CLDN18 BAK1 DDX18 RIBC2 E2F2 AVPR1B RALGPS1 PTPRG ANKRD26 BMP10
TSGA10 LINC03124 CARS1 SOX14 DNAH3 NOX4 TMEM131 DRC8 GPR68 P2RX6 SPA17 HSPB6 AFG3L2 TAAR5 ZFPL1 RGS11 CDK5RAP2 IL9 CASR
